Organism: Homo sapiens
Source: Enrichr library LINCS L1000 Chem Pert
Set type: genes differentially expressed after treatment with a drug or compound
Resource: https://clue.io/

Up-regulated or higher (41):
- ZYX (zyxin)
- ATP9A (ATPase phospholipid transporting 9A)
- ZP2 (zona pellucida glycoprotein 2)
- CALCRL (calcitonin receptor like receptor)
- ZNHIT1 (zinc finger HIT-type containing 1)
- AURKA (aurora kinase A)
- SOX11 (SRY-box transcription factor 11)
- ZRSR2 (zinc finger CCCH-type, RNA binding motif and serine/arginine rich 2)
- WSB2 (WD repeat and SOCS box containing 2)
- ZPBP (zona pellucida binding protein)
- TOX4 (TOX high mobility group box family member 4)
- ZZEF1 (zinc finger ZZ-type and EF-hand domain containing 1)
- ZNF839 (zinc finger protein 839)
- POLR1HASP (POLR1H antisense, pseudogene)
- ZSCAN12 (zinc finger and SCAN domain containing 12)
- ZNF84 (zinc finger protein 84)
- ADH5 (alcohol dehydrogenase 5 (class III), chi polypeptide)
- AK2 (adenylate kinase 2)
- CDC45 (cell division cycle 45)
- ADCY9 (adenylate cyclase 9)
- KCNA2 (potassium voltage-gated channel subfamily A member 2)
- DMAC2 (distal membrane arm assembly component 2)
- MFNG (MFNG O-fucosylpeptide 3-beta-N-acetylglucosaminyltransferase)
- ZNRF4 (zinc and ring finger 4)
- KAZALD1 (Kazal type serine peptidase inhibitor domain 1)
- GUF1 (GTP binding elongation factor GUF1)
- EID1 (EP300 interacting inhibitor of differentiation 1)
- SMYD3 (SET and MYND domain containing 3)
- HNRNPH2 (heterogeneous nuclear ribonucleoprotein H2)
- EPHA3 (EPH receptor A3)
- PHC1 (polyhomeotic homolog 1)
- LILRB3 (leukocyte immunoglobulin like receptor B3)
- ART3 (ADP-ribosyltransferase 3 (inactive))
- AKTIP (AKT interacting protein)
- PKLR (pyruvate kinase L/R)
- BET1 (Bet1 golgi vesicular membrane trafficking protein)
- PRPF4 (pre-mRNA splicing tri-snRNP complex factor PRPF4)
- IGHM (immunoglobulin heavy constant mu)
- PTMA (prothymosin alpha)
- ZNF93 (zinc finger protein 93)
- ATP2A3 (ATPase sarcoplasmic/endoplasmic reticulum Ca2+ transporting 3)

Down-regulated or lower (54):
BBIP1, CHD8, PAIP1, BMP3, DSG2, CCDC25, EIF4E2, LDB3, CEP85, C11orf71, CYP3A43, ATXN10, JPT2, ST6GAL1, CASP6, CCDC59, MTERF3, BCR, COPS8, ARHGAP28, CLDN7, RAD50, ABCF2, AQP1, P4HTM,
ARID5B, ATP11A, CHD7, SLC5A6, ASAP2, BTN2A2, ACSBG1, PRCP, AGO2, TCEA2, CARMIL1, HNRNPH3, YJU2, CDK17, SH3BP5, HUS1, SMNDC1, ARHGAP25, HADHB, ATP1A1, ATP5F1D, EZH2, DLG3, GJD2, GTSE1,
ATF1, APOE, PHKB, ANGPTL2

Gene list: CPC001 PC3 6H-tws119-10.0
